# Pimt Ncoa6Ip Delayed Attributable GSE111862 1

Organism: Mus musculus
Source: Enrichr library RNAseq Automatic GEO Signatures Mouse
Set type: genes differentially expressed between conditions of a GEO RNA-seq study

Up-regulated or higher (250):
Rasgrp3, Il13ra1, Mmgt1, Otud4, Zzz3, Rbm12b2, Gmps, Tm9sf3, Bmpr1a, Uqcrb, Trim5, Pkn2, Tfam, Dmtf1, Akr1c14, Phtf2, Pds5a, Bzw1, Ccng1, Ccdc141, Abce1, Tra2a, Purb, Etfrf1, Filip1l,
Aasdhppt, Sarnp, Uba3, Eif2s1, Chordc1, Serbp1, Btnl9, Tmem65, Ranbp2, Ndufaf4, Rc3h2, Klhl4, Otud6b, Arcn1, Usp37, Papola, Shoc2, Nasp, Phospho2, Rprd1a, Dmxl1, Rbm6, Caprin1, Trim44, Taok1,
Hnrnpu, Eif1ax, Tasor, Amd1, Tpm4, Usp34, Ehbp1, Gm42785, Vps26a, Thoc7, Kitl, Mtrex, Casd1, Jarid2, Fkbp3, Mier3, Gpcpd1, Mef2c, Kdm7a, Rhoq, Arl5a, Atp2b1, Cngb3, Pirt, Mrpl1,
Cxadr, Paip2, Rad21, Larp4, Tceal8, Pik3c2a, Zfyve16, Armc1, Nckap1, Dpp8, Yae1d1, Tet1, Cul2, Abracl, Larp4b, Cbx3, Srek1ip1, Arhgap18, AW549877, Ergic2, Smim10l1, Krt222, Ddi2, Xiap, Ppp3r1,
Fyttd1, Nebl, Fxr1, Cul3, Ublcp1, Chuk, Clcn3, Pbrm1, Crybg3, Eif2s2, Zfp26, Phf3, Usp47, Yme1l1, Pik3ca, Sucla2, Npm1, Larp1b, Ap3m1, Rsrc2, Hdac9, Lims1, Pds5b, Larp7, Ipo7,
Top1, Metap2, Agps, Ift81, Svip, Ppip5k2, Dhx36, Azin1, Chd1, Fabp4, Zfp397, Dnm1l, Pde1c, Rps6ka3, Zc3h15, Gimap4, Hccs, Btaf1, Cetn2, Dnaja1, Mga, Dld, Kctd12b, Nbeal1, Lamtor3l,
Fam133b, Rnf207, Nucks1, Galnt1, Sacs, Zbed6, Lrrc39, Pnrc2, Calcrl, Mef2a, Pank3, Homer1, Hdac2, Fnbp1l, Arhgap29, Septin2, Tasor2, Arfgef1, Tfrc, Gabpa, Spryd7, Gm3002, GM9747, Gm10297, Nes,
N4bp2, Ets1, Aldh1l2, Tceal9, Far1, Fubp1, Rev3l, Tomm70a, Myef2, Ptpn4, Gpbp1, Srp54a, Myo1b, Mynn, Mapk8, Tcea1, Zfp644, Psme4, Ccdc127, Ddx50, C1galt1, Megf9, Ppp1r9a, Ppp3cb, Orc3,
Zfp24, Sumo1, Ralgapa1, Strbp, Zbtb26, Fsd1l, Akap11, Xpo1, Zfp638, Taf7, Gm3373, Sacm1l, Sub1, Mkln1, Eda2r, Ibtk, Bdp1, Hspd1, Ctdspl2, Slc30a9, Prpf4b, Meox2, Eif3e, Hsp90b1, Stag1,
Mlf1, Zmym2, Myo6, Lrrtm2, Ppp4r2, Slf2, Mindy2, Itgb1, Apool, Phactr2, Jmjd1c, Parg, Smchd1, Arl5b, Rmdn1, Srsf1, Emc2, Srsf3, U2surp, Thap12, Csde1, Fgd4, Slc35a3, Cav1, Tnfaip8

Down-regulated or lower (249):
Penk, Cenpb, Gnl1, Map1a, Galk1, Shisa4, Timp1, Serping1, Nppa, Il17rc, Cxcl14, Icam1, Vwf, Ftl1, Pgp, Gfer, Tmem119, Rabac1, Fbxo6, Plbd2, Cavin3, H4c3, Cst3, Tubb3, Tmem38b,
Gm10241, Borcs6, Rnf225, Psmb10, H1f2, Eif3k, Ephx1, Ipo4, Wdfy4, Cbr3, Ptgis, Plac9, Dnlz, Ece2, Gm12481, Insyn1, Tpgs1, Mvp, Tmed3, Tmem222, Pld3, Ahnak2, Fmod, Tmem204, Rhod,
Comtd1, Fau, Psca, Gpx1, Smim12, Trf, Gm5537, Pnkp, Sdf4, Mknk2, Nucb1, Psenen, Scn1b, Qsox1, Shld1, Ssr4, Cytl1, Guk1, Bace2, Rpl10a, Clu, Megf8, Aldh16a1, Mgp, Tmem53,
Pgls, Rpl10a-ps1, Ddx56, Cops9, Gpd1, Dctn3, Uap1l1, H2aj, Rarres2, Nubp2, Tmem176b, Mmp23, Dpm3, Use1, Dynlt1-ps1, Thbs4, Polr2e, Ifitm3, Grhpr, Rex1bd, Tbc1d17, Ergic3, Rusc1, Rilp, Sqstm1,
Vars1, Tgfbi, H2-T13, Frzb, Aebp1, Rps6ka4, Tmco4, Rnaseh2c, Ltbp3, Rplp1, GM20503, Col12a1, Rps2-ps6, S100a1, Rasl10b, Bola1, Bri3, Cygb, Tmem160, Yif1b, Krt8, CAAA01147332.1, Naxe, Fgfrl1, Gm8797,
Col8a2, Capns1, Bambi, Pi16, RP23-218K15.5, Rrp12, Htra3, Zfp969, Junb, Evc2, Snx8, Clec11a, Wfs1, Lmna, Hacl2, Snap47, Ccl21a, Pim3, H2-T10, Tbl3, H2-D1, Rbp1, Acta1, Por, Cryab,
Gm26566, S100a6, Hexa, Tonsl, Serpinf1, Gm28778, Pdlim2, Fam20c, Znhit2, Def8, Adamtsl5, Hspb1, Abhd12, Sergef, Olfml3, Brms1, Tmem151a, Bok, Npdc1, Npc2, C1ra, Arl2, Lrp1, Rnh1, Flot1,
Cuedc2, Tbcb, Naga, Gm6505, Cndp2, Tspan4, Lamtor1, Mien1, Rab3d, Fbln1, G6pc3, Bbln, Pex16, Gabarapl1, Chmp1a, Bop1, Pagr1b, S100a13, Ass1, Ngef, Pamr1, Slc17a7, Igkv1-110, Nudt14, Grina,
Apoe, Mcrip1, Abhd16a, Rpl15-ps3, Rrp7a, Naglu, Mxra8, Hyi, Plvap, Mybpc2, Slc39a7, Gemin7, Ctsz, Krt18, Atp6ap1, Comp, Igfbp6, Arc, GM15662, Avpi1, Park7, Lmo1, Pih1d1, Ttll12, Tex264,
Vamp8, Akt1s1, Aqp8, Adss1, Spr, Nrtn, Il11ra1, Sprr1a, Nherf4, Vat1, H4c4, Fis1, Itgb5, H2-DMa, Adap1, Ly6k, Fxyd5, 2310011J03Rik, Jpt1, Ninj1, Slc1a5, Inmt, Icosl, Adh1

Study: GSE111862
